Organism: Homo sapiens
Source: Enrichr library Diabetes Perturbations GEO 2022
Set type: genes differentially expressed in disease samples or models against controls
Resource: https://appyters.maayanlab.cloud/#/Gene_Expression_T2D_Signatures

Up-regulated or higher (214):
ADAMTS10, ADAMTS5, ADGRA1, ADGRB3, ADRA2A, ADRA2B, AFP, AGR2, AHSP, AIF1, ALAS2, AMIGO2, ANO3, APLNR, APOA1, APOC3, AQP12A, ARC, ARHGAP18, ASCL2, BASP1, BCHE, BDH2, BTBD17, BTG2,
C1QB, C7, CACHD1, CADM3, CALB2, CAPN6, CAPSL, CASR, CCL2, CCL21, CCL3, CCL4, CCND1, CDCA7, CEL, CELA3A, CENPW, CLPS, CNGA3, COL1A1, COL1A2, COL21A1, COL3A1, COL4A5, CPA1,
CPA2, CPXM1, CRISPLD1, CST7, CTRB1, CXCL1, CXCL12, CXCR4, CYS1, DCX, DGKK, DKK3, DLK1, DPT, DRC11, DTX1, DUSP2, DUSP9, EDN3, EDNRA, EGFL6, EGR1, EGR2, EGR4, EPDR1,
EPHA6, EPHA7, ERP27, EVA1B, FAM171A1, FAT1, FBLN2, FBN2, FBXL7, FHL3, FNDC1, FRAT1, FZD7, GABRQ, GAS1, GBX1, GFRA3, GIPC2, GJB1, GPC3, GPRC5B, GPRIN2, GSTT2, GUCA2A, GUCA2B,
GUCY1A2, GYPC, HBA1, HBA2, HBB, HBE1, HBG1, HBG2, HBM, HLA-DRA, HOXA3, HS3ST5, HSPB6, IGDCC4, IGF2, IGF2BP1, IGF2BP2, IGF2BP3, IGFBP1, IGSF1, IGSF3, IL17A, IL1B, IRF8, ISLR,
ISX, ITGA6, ITGBL1, ITM2A, KCNH7, KCNIP3, KCNJ16, KCNT2, KLF4, KLF5, KLRC4-KLRK1, LAMA2, LEF1, LINGO1, LRP1B, LUM, LY6H, MEX3A, MEX3B, MFAP2, MFAP4, MT1H, MXRA5, MYCN, MYZAP,
NEUROG3, NFIB, NNAT, NPAS4, NPY1R, NR4A1, NR4A3, NRARP, NREP, OLFML3, OPCML, PALD1, PCDH18, PDGFD, PLA2G4A, POSTN, PPY, PRSS1, PRSS35, PTN, PTPRK, PURG, PYY, RARRES2, RBPJL,
REG3G, RGCC, RGS10, RGS2, RNF186, RTL1, SERPINA4, SERPINF2, SERPINI2, SFRP1, SFT2D3, SLC2A12, SLIT2, SMTNL2, SPARC, SPINK1, SRPX, SST, ST6GAL1, STUM, SULF1, SYCN, TAC3, TCP11X1, TMEM158,
TMEM190, TMPRSS6, TNFSF9, TSHZ2, TSPAN18, TUBB2A, TUBB2B, TUBB4A, VANGL1, VCAN, XYLT1, ZNF184, ZNF521, ZNF804A

Gene set: GSE67543 Fetal-Adult AlphaCells Hs Islet
Study: GSE67543
